Set: diltiazem-1948
Species: Homo sapiens
Database: Harmonizome dataset CMAP Signatures of Differentially Expressed Genes for Small Molecules
Set type: small molecule perturbation
Association: gene-small molecule associations by differential expression of gene following small molecule perturbation
Measurement: gene expression by microarray

Increased expression (99):
SMC3 ARHGAP32 PLSCR3 MRPL9 UNKL RUSC2 PPFIBP1 TPMT TSR3 SMYD5 TINAGL1 PTGER1 EIF5A ADAM8 PTPN18 UQCRB KRT81 ITSN1 CDC42EP1 ENOX2 RGS16 GLRX3 ZMAT5 HOXD9 CRYM
KLHL24 CDK5RAP2 RPL37A ANKZF1 RPS11 RPLP0 PACSIN3 MAN2B1 MKS1 SMG5 COPS7B SUGP1 CIZ1 USF2 SHC1 MECP2 NKIRAS2 JUNB LRRC61 ZNF747 PLEKHG3 DENND2A EHMT2 MSH3 VPS13D
CBX6 PPBP HIF1AN MTG1 ACIN1 ZNF783 NAP1L1 TMA7 IQSEC1 TMEM161A PRDM14 TXN HEATR6 TOE1 OLFML2A B4GALT1 MICALL1 DUSP6 PPIP5K1 SFTPB MBNL2 ME3 SBNO2 EEF1A1 RPL38
PBXIP1 RPS10 RPL23A WSCD1 ACAA2 RPL34 CALR ZNF580 RPL27A RPSA COX7C PPDPF PIM2 EIF2AK2 IL13RA1 SLC16A1 ZKSCAN5 ARHGEF10L ARHGEF12 FAM174B RPLP2 HERPUD1 RPL7 EFNA1

Decreased expression (100):
- HOOK2 (hook microtubule tethering protein 2)
- SPECC1L (sperm antigen with calponin homology and coiled-coil domains 1 like)
- TIMM22 (translocase of inner mitochondrial membrane 22)
- RAP1GAP2 (RAP1 GTPase activating protein 2)
- GIN1 (gypsy retrotransposon integrase 1)
- WBP2 (WW domain binding protein 2)
- SDAD1 (SDA1 domain containing 1)
- MPP1 (MAGUK p55 scaffold protein 1)
- VCPKMT (valosin containing protein lysine methyltransferase)
- CPOX (coproporphyrinogen oxidase)
- CLGN (calmegin)
- FXN (frataxin)
- KIFC1 (kinesin family member C1)
- NCSTN (nicastrin)
- MCM2 (minichromosome maintenance complex component 2)
- LYRM2 (LYR motif containing 2)
- CDC73 (cell division cycle 73)
- DCTN4 (dynactin subunit 4)
- HOXA5 (homeobox A5)
- H2BC4 (H2B clustered histone 4)
- FADD (Fas associated via death domain)
- SUV39H1 (SUV39H1 histone lysine methyltransferase)
- SHLD2 (shieldin complex subunit 2)
- TMEM267 (transmembrane protein 267)
- IFT88 (intraflagellar transport 88)
- C1GALT1C1 (C1GALT1 specific chaperone 1)
- MTARC1 (mitochondrial amidoxime reducing component 1)
- MCOLN1 (mucolipin TRP cation channel 1)
- FAM193B (family with sequence similarity 193 member B)
- EGLN1 (egl-9 family hypoxia inducible factor 1)
- PGD (phosphogluconate dehydrogenase)
- APOO (apolipoprotein O)
- RAB20 (RAB20, member RAS oncogene family)
- IMPDH1 (inosine monophosphate dehydrogenase 1)
- CROT (carnitine O-octanoyltransferase)
- DNAJC12 (DnaJ heat shock protein family (Hsp40) member C12)
- KRCC1 (lysine rich coiled-coil 1)
- PGM3 (phosphoglucomutase 3)
- PTCD3 (pentatricopeptide repeat domain 3)
- FPGS (folylpolyglutamate synthase)
- CAAP1 (caspase activity and apoptosis inhibitor 1)
- PACSIN2 (protein kinase C and casein kinase substrate in neurons 2)
- CEP170B (centrosomal protein 170B)
- DPYD (dihydropyrimidine dehydrogenase)
- BMS1 (BMS1 ribosome biogenesis factor)
- FZD6 (frizzled class receptor 6)
- DDB1 (damage specific DNA binding protein 1)
- SEC24B (SEC24 homolog B, COPII component)
- RNF138 (ring finger protein 138)
- BAP1 (BRCA1 associated deubiquitinase 1)
- FPGT (fucose-1-phosphate guanylyltransferase)
- RPP14 (ribonuclease P/MRP subunit p14)
- CCDC47 (coiled-coil domain containing 47)
- BNC2 (basonuclin zinc finger protein 2)
- PIK3C2B (phosphatidylinositol-4-phosphate 3-kinase catalytic subunit type 2 beta)
- TSEN2 (tRNA splicing endonuclease subunit 2)
- PARG (poly(ADP-ribose) glycohydrolase)
- RBBP5 (RB binding protein 5, histone lysine methyltransferase complex subunit)
- GCA (grancalcin)
- SPRING1 (SREBF pathway regulator in golgi 1)
- FAM53B (family with sequence similarity 53 member B)
- SSR3 (signal sequence receptor subunit 3)
- RNF167 (ring finger protein 167)
- PAM16 (presequence translocase associated motor 16)
- TMEM184C (transmembrane protein 184C)
- ATAD3A (ATPase family AAA domain containing 3A)
- USP8 (ubiquitin specific peptidase 8)
- HACD1 (3-hydroxyacyl-CoA dehydratase 1)
- CRIP2 (cysteine rich protein 2)
- NAT1 (N-acetyltransferase 1)
- CISH (cytokine inducible SH2 containing protein)
- WRN (WRN RecQ like helicase)
- DNAJC7 (DnaJ heat shock protein family (Hsp40) member C7)
- ASH2L (ASH2 like, histone lysine methyltransferase complex subunit)
- SFT2D2 (SFT2 domain containing 2)
- TAF1A (TATA-box binding protein associated factor, RNA polymerase I subunit A)
- U2AF1 (U2 small nuclear RNA auxiliary factor 1)
- ZNF175 (zinc finger protein 175)
- NAA38 (N-alpha-acetyltransferase 38, NatC auxiliary subunit)
- DNAAF2 (dynein axonemal assembly factor 2)
- CSTF3 (cleavage stimulation factor subunit 3)
- PLEKHA5 (pleckstrin homology domain containing A5)
- ZNF85 (zinc finger protein 85)
- SLC2A10 (solute carrier family 2 member 10)
- MICU2 (mitochondrial calcium uptake 2)
- PSAT1 (phosphoserine aminotransferase 1)
- RELN (reelin)
- NAA50 (N-alpha-acetyltransferase 50, NatE catalytic subunit)
- IFNA17 (interferon alpha 17)
- FUT8 (fucosyltransferase 8)
- LETMD1 (LETM1 domain containing 1)
- OSBPL11 (oxysterol binding protein like 11)
- CCDC28A (coiled-coil domain containing 28A)
- SELENOT (selenoprotein T)
- ERMP1 (endoplasmic reticulum metallopeptidase 1)
- NIPSNAP2 (nipsnap homolog 2)
- KLHDC4 (kelch domain containing 4)
- BSCL2 (BSCL2 lipid droplet biogenesis associated, seipin)
- CNTNAP1 (contactin associated protein 1)
- SMYD3 (SET and MYND domain containing 3)
